# CPC006 PC3 6H-vorinostat-11.1

Organism: Homo sapiens
Source: Enrichr library LINCS L1000 Chem Pert
Set type: genes differentially expressed after treatment with a drug or compound
Resource: https://clue.io/

Up-regulated or higher (121):
- AASS (aminoadipate-semialdehyde synthase)
- ABR (ABR activator of RhoGEF and GTPase)
- ACADL (acyl-CoA dehydrogenase long chain)
- ACAN (aggrecan)
- ACKR4 (atypical chemokine receptor 4)
- ACO2 (aconitase 2)
- ADCK2 (aarF domain containing kinase 2)
- ADH5 (alcohol dehydrogenase 5 (class III), chi polypeptide)
- ADRA1A (adrenoceptor alpha 1A)
- AHCYL2 (adenosylhomocysteinase like 2)
- AKR1C2 (aldo-keto reductase family 1 member C2)
- ALDH9A1 (aldehyde dehydrogenase 9 family member A1)
- ANK1 (ankyrin 1)
- AP1S1 (adaptor related protein complex 1 subunit sigma 1)
- APBB2 (amyloid beta precursor protein binding family B member 2)
- APOE (apolipoprotein E)
- ARHGAP28 (Rho GTPase activating protein 28)
- ARID1A (AT-rich interaction domain 1A)
- ARPP19 (cAMP regulated phosphoprotein 19)
- ASIP (agouti signaling protein)
- ASL (argininosuccinate lyase)
- ATAD2 (ATPase family AAA domain containing 2)
- BBIP1 (BBSome interacting protein 1)
- BCL7C (BAF chromatin remodeling complex subunit BCL7C)
- BMP3 (bone morphogenetic protein 3)
- C6orf62 (chromosome 6 open reading frame 62)
- CA4 (carbonic anhydrase 4)
- CA5BP1 (carbonic anhydrase 5B pseudogene 1)
- CALU (calumenin)
- CAPN9 (calpain 9)
- CAPRIN1 (cell cycle associated protein 1)
- CCDC144A (coiled-coil domain containing 144A)
- CCNA1 (cyclin A1)
- CCND2 (cyclin D2)
- CD4 (CD4 molecule)
- CD8B (CD8 subunit beta)
- CDKN2A (cyclin dependent kinase inhibitor 2A)
- CHMP4A (charged multivesicular body protein 4A)
- CHRDL1 (chordin like 1)
- CLEC1B (C-type lectin domain family 1 member B)
- CNNM3 (cyclin and CBS domain divalent metal cation transport mediator 3)
- CNOT3 (CCR4-NOT transcription complex subunit 3)
- CNOT8 (CCR4-NOT transcription complex subunit 8)
- COCH (cochlin)
- COL4A3 (collagen type IV alpha 3 chain)
- COPS7B (COP9 signalosome subunit 7B)
- COPS8 (COP9 signalosome subunit 8)
- CORO1B (coronin 1B)
- CRISP1 (cysteine rich secretory protein 1)
- CSGALNACT2 (chondroitin sulfate N-acetylgalactosaminyltransferase 2)
- CYP2A6 (cytochrome P450 family 2 subfamily A member 6)
- CYP2E1 (cytochrome P450 family 2 subfamily E member 1)
- DAPK1 (death associated protein kinase 1)
- DDX52 (DExD-box helicase 52)
- DHRS12 (dehydrogenase/reductase 12)
- DICER1 (dicer 1, ribonuclease III)
- DKFZP434A062 (uncharacterized LOC26102)
- DMTN (dematin actin binding protein)
- DNAH3 (dynein axonemal heavy chain 3)
- DNASE1L3 (deoxyribonuclease 1L3)
- DNMT3L (DNA methyltransferase 3 like)
- DTX2 (deltex E3 ubiquitin ligase 2)
- EXOG (exo/endonuclease G)
- FAM53C (family with sequence similarity 53 member C)
- FBXL12 (F-box and leucine rich repeat protein 12)
- FBXO24 (F-box protein 24)
- FSHB (follicle stimulating hormone subunit beta)
- FUBP1 (far upstream element binding protein 1)
- GNAI3 (G protein subunit alpha i3)
- GOLGA1 (golgin A1)
- GTF2E2 (general transcription factor IIE subunit 2)
- HES1 (hes family bHLH transcription factor 1)
- HIC2 (HIC ZBTB transcriptional repressor 2)
- HSPH1 (heat shock protein family H (Hsp110) member 1)
- IFI44L (interferon induced protein 44 like)
- IFNW1 (interferon omega 1)
- IGHM (immunoglobulin heavy constant mu)
- IL1RN (interleukin 1 receptor antagonist)
- IPO9 (importin 9)
- ISOC1 (isochorismatase domain containing 1)
- KAZN (kazrin, periplakin interacting protein)
- KCND3 (potassium voltage-gated channel subfamily D member 3)
- KIR3DL1 (killer cell immunoglobulin like receptor, three Ig domains and long cytoplasmic tail 1)
- KLHL35 (kelch like family member 35)
- LEPR (leptin receptor)
- LOXL2 (lysyl oxidase like 2)
- MARF1 (meiosis regulator and mRNA stability factor 1)
- MELK (maternal embryonic leucine zipper kinase)
- NAP1L1 (nucleosome assembly protein 1 like 1)
- NAXD (NAD(P)HX dehydratase)
- NEUROG3 (neurogenin 3)
- NOTCH1 (notch receptor 1)
- NPAS2 (neuronal PAS domain protein 2)
- NPM1 (nucleophosmin 1)
- NR0B1 (nuclear receptor subfamily 0 group B member 1)
- NR0B2 (nuclear receptor subfamily 0 group B member 2)
- NRF1 (nuclear respiratory factor 1)
- NRG1 (neuregulin 1)
- NRIP3 (nuclear receptor interacting protein 3)
- NUP188 (nucleoporin 188)
- OGFRL1 (opioid growth factor receptor like 1)
- PAGR1 (PAXIP1 associated glutamate rich protein 1)
- PGM1 (phosphoglucomutase 1)
- PLS1 (plastin 1)
- POGLUT2 (protein O-glucosyltransferase 2)
- PTK2B (protein tyrosine kinase 2 beta)
- PTPRF (protein tyrosine phosphatase receptor type F)
- PTPRO (protein tyrosine phosphatase receptor type O)
- RIPOR1 (RHO family interacting cell polarization regulator 1)
- RTN3 (reticulon 3)
- SDHB (succinate dehydrogenase complex iron sulfur subunit B)
- TAF7L (TATA-box binding protein associated factor 7 like)
- TGFB2 (transforming growth factor beta 2)
- TGM2 (transglutaminase 2)
- TMEM97 (transmembrane protein 97)
- UBE2C (ubiquitin conjugating enzyme E2 C)
- VCAM1 (vascular cell adhesion molecule 1)
- ZNF329 (zinc finger protein 329)
- ZNF451 (zinc finger protein 451)
- ZNF512B (zinc finger protein 512B)
- ZNF586 (zinc finger protein 586)

Down-regulated or lower (85):
AASDHPPT, ABHD17A, ACSBG1, ADSL, AKAP9, ALMS1, ALX3, AMACR, APEH, ARHGAP25, ARHGAP32, ARHGAP44, ARHGEF40, ARIH2, ARL3, ASGR1, ASMT, ATAD3A, ATP6V0C, ATRX, B3GALT1, BHLHE40, BMP6, BMP7, C2CD2,
CASP3, CD84, CENPS, CISD1, COG7, CROCC, DAXX, DCAF6, DDX3X, DLG3, DMAC2L, DNAH9, ELAVL1, ELF5, EXOSC4, FBLN1, FDFT1, FGFR2, FHL2, FOXG1, FTSJ1, FXYD7, G3BP1, GAPDH, GNPDA1,
GORASP2, GRAMD1B, GRB10, H2AC8, H3C8, HAMP, HLA-DMA, HROB, HS6ST1, ILK, JMJD6, KDELR2, KHDC4, KIF14, LPGAT1, LYRM1, MAPKAPK2, METRN, NIPSNAP1, NUP133, NUSAP1, PCM1, PRR15L, PTPRK, RAC2,
RECK, RFX5, RNH1, RPN1, RUVBL1, SH3BP5, TMCO1, TSPAN4, TUBB6, UBE2L6
